# MGS679 Human vast lat trained old v young GSE9103

Organism: Homo sapiens
Source: Enrichr library SysMyo Muscle Gene Sets
Set type: genes differentially expressed in disease samples or models against controls
Resource: http://sys-myo.rhcloud.com/

Up-regulated or higher (33):
- ACSM5 (acyl-CoA synthetase medium chain family member 5)
- ADCY5 (adenylate cyclase 5)
- ANKMY2 (ankyrin repeat and MYND domain containing 2)
- ANKRD13C (ankyrin repeat domain 13C)
- ARL6IP5 (ARF like GTPase 6 interacting protein 5)
- CD164 (CD164 molecule)
- CYB5R3 (cytochrome b5 reductase 3)
- EIF3A (eukaryotic translation initiation factor 3 subunit A)
- FLRT2 (fibronectin leucine rich transmembrane protein 2)
- H3-3B (H3.3 histone B)
- HTATSF1 (HIV-1 Tat specific factor 1)
- LNPEP (leucyl and cystinyl aminopeptidase)
- MAPK1IP1L (mitogen-activated protein kinase 1 interacting protein 1 like)
- MPPED2 (metallophosphoesterase domain containing 2)
- MYH8 (myosin heavy chain 8)
- OR6A2 (olfactory receptor family 6 subfamily A member 2)
- OXCT1 (3-oxoacid CoA-transferase 1)
- PLSCR4 (phospholipid scramblase 4)
- RBM24 (RNA binding motif protein 24)
- RP1-28O10.1
- RP11-486O13.5
- RP5-884M6.1
- RSF1 (remodeling and spacing factor 1)
- SCAF8 (SR-related CTD associated factor 8)
- SIRT1 (sirtuin 1)
- SKAP2 (src kinase associated phosphoprotein 2)
- SMARCA2 (SWI/SNF related BAF chromatin remodeling complex subunit ATPase 2)
- TAS2R8 (taste 2 receptor member 8)
- TCEAL1 (transcription elongation factor A like 1)
- TPR (translocated promoter region, nuclear basket protein)
- UNC13C (unc-13 homolog C)
- YBX3 (Y-box binding protein 3)
- ZNF70 (zinc finger protein 70)

Study: GSE9103
